VU-0424182-2
Homo sapiens, Enrichr library LINCS L1000 Chem Pert Consensus Sigs

Set type: genes differentially expressed after treatment with a drug or compound
Resource: https://maayanlab.cloud/sigcom-lincs/#/Download

Up-regulated or higher (249):
EIF5B, F3, APOC2, CA2, PTPN13, BPHL, SCGB2A2, SNAP25, PCSK2, TNNC1, CP, TUBB4B, PKIA, THBS4, LRRC59, ZBTB16, MRPL19, LRIG1, TXNDC9, JMJD6, DKK2, STAR, CPVL, SPINK1, LMO2,
DOLK, SRI, SEC16A, LIPG, ENO3, IRS1, MUC5B, ARHGDIB, ORM1, TOR1B, SLC1A3, RSU1, RFTN1, CKM, GYG2, PADI2, FCGBP, OLFM1, IFIT1, G0S2, CRYBG1, ARHGEF6, SMC2, NRN1, TPM3,
RET, EEF1A2, PMP2, HNMT, GPRC5A, SLC7A5, NEFH, HLA-B, TNFSF10, FERMT2, CAV1, UGDH, GBP1, PITX2, HOXB6, SORL1, DEPP1, TFF1, IFI44, BUB1, CEP55, ASCL1, PSMD5, ANXA10, SPOCK2,
PLEK, TMEM255A, NDRG2, PODXL, STUB1, TSPAN8, TUBA4A, SLC35G2, ABCC3, S100P, DTNA, TRIM14, XPO7, FJX1, TMEM176A, PFN2, ZIC1, TRPA1, PDLIM3, IFI44L, COTL1, SLC17A6, MYL1, GIMAP4, KLHL41,
L1CAM, SLN, PVALB, ITM2A, FABP7, COPS7A, MYBPC1, DLD, DST, PCSK1, TIMP4, JAKMIP2, PGAM1, TMED3, CNR1, ABLIM1, GATM, SYBU, IKBKE, LGALS3BP, ACTA1, NELL2, MGLL, TCIM, CDC20,
FOXA1, TMEM176B, LTF, RRP12, FBLN5, TOX3, LHFPL6, DBI, BIN1, CD302, C1S, TFF3, PRDX2, KIF5C, RUNX1, PTPRN2, FERMT1, CCN2, CACNA1A, CADPS2, TPX2, GLRB, BEX3, CASP7, GTPBP4,
EFHD1, SCG3, ALOX5AP, CHI3L2, GPR107, LTB, PARM1, HOXC6, LGR5, CHST1, RUNX3, SH3GL2, NACC2, MARCKS, TENT5A, CSF1, CILP, TOR1A, CYP26B1, RNF167, IL33, PLXDC1, SCG2, PTGER3, FABP4,
TSPAN12, AGT, SERPINE2, RPS4Y1, FBXO3, BIRC5, MAN1C1, RHOBTB3, SSPN, FAM13A, PPP1R1A, RTN2, SUV39H1, MYOT, ITGB2, VCL, TUBB2A, MRPS2, BCL2L14, RRM2, BEX1, RNASE3, SCG5, KIF23, CSRP1,
TUBB3, HSPA8, INSM1, KCNJ16, RNASE2, CALCA, CXCL8, CA10, C1R, FGF9, CX3CR1, GAP43, PSAT1, MYL2, C7, PAEP, AOC1, UCP2, NR2F2, ADAM28, SET, CITED2, PSMB8, C3, AK1,
ASS1, MMP7, PLEKHB1, STEAP3, DMD, CKAP4, ANXA6, CCNB1, SLC2A10, CSE1L, IGFBP5, AGR2, SLC39A14, NKX2-2, TBC1D4, ELP1, HOPX, NKG7, AZU1, MAP3K5, GFAP, CHGB, IPCEF1, SLC39A6

Down-regulated or lower (244):
ABCC1, ABCC5, ACP5, ADAMTS1, ADGRE2, ADH5, ADIRF, AKAP12, ALDH1A1, ALOX15B, ANG, ANKRD27, ANKRD28, ANKS1A, ANPEP, AOPEP, AP2M1, AP3S1, APOLD1, AQP9, ARGLU1, ATF3, ATOX1, ATP1B3, ATP5F1E,
ATP5PF, BEX4, BTG3, C5AR1, CBS, CCL13, CCL18, CD200, CD38, CD52, CDKN1A, CEBPG, CEP170, CES2, CHIC2, CHMP4A, CHP1, CHST15, CHST2, CLDN3, COCH, COL9A3, COX7A2, CRABP2, CSTA,
CSTB, CTNNB1, CTSK, CXADR, CXCL12, CYB5R2, CYP4B1, DDIT4, DENND5A, DSP, ECI1, ECM1, EFNB2, EGFL6, EHMT2, EIF5A, EMX2, EPN2, ESR1, ETS2, EYA2, FADS3, FAM131A, FBN2, FEZ1,
FGF13, FKBP5, FMO5, FUT8, G3BP1, GAB2, GDF15, GJA1, GLB1L, GLS, GLUD1, GM2A, GNAI1, GNPTAB, GPNMB, GRAMD4, GREM1, GSN, GSTP1, GUCY1A1, HEPH, HERPUD1, HLA-DQA1, HMGN4, HMOX1,
HPGD, HSPA6, IER5, IFT57, IRF4, ISYNA1, JCHAIN, JUP, KCNJ2, KIAA0753, KLHL24, KLK5, KLK7, KRAS, KRT14, KRT16, KRT18, KRT5, KRT6A, KRT6B, KRT8, LDOC1, LGALS2, LHFPL2, LSM5,
LXN, LYN, LYPLA1, MAGEA12, MAGEA3, MAGEA6, MAMLD1, MCOLN1, MDK, MICALL1, MLF1, MME, MMP19, MMP2, MOXD1, MSMB, MT1G, MT1M, NAB1, NBL1, NDUFA1, NETO2, NLRP2, NMU, NRIP1,
NTS, NUTF2, OSBPL10, OSBPL8, PAGE4, PCP4, PDE2A, PDLIM4, PELI1, PENK, PERP, PHACTR1, PLBD1, PMP22, PNMA8A, POLR2I, POU2AF1, PPP1R3C, PRAME, PRDX6, PRKCI, PRR7, PRSS21, PTP4A1, R3HDM4,
RAB5A, RAPGEF5, RBP4, RCN2, REEP5, REG1A, RELN, RGS2, RGS4, RIPK4, RIPOR2, RNASE1, RNF144A, RPS27L, RRAS2, RUBCNL, SCUBE2, SDC3, SEC61G, SEMA6A, SERHL2, SFTPA2, SFTPB, SGK1, SH3TC1,
SLC16A1, SLC16A6, SLC67A1, SMPDL3A, SORT1, SPON1, SPRR1A, SPRR1B, SPRR2B, SPRR3, STC2, STXBP1, TBX3, TCF4, TCL1B, TEX10, TFAP2C, TGIF1, THBS3, TM4SF1, TMEM147, TMT1A, TPD52, TPD52L1, TPD52L2,
TPSB2, TSC22D1, TSPAN14, TSPYL5, TUBA1A, TWIST1, TXNIP, UGT2B28, WDTC1, WNT5B, WSB1, XYLT1, ZBTB10, ZNF117, ZNF331, ZNF430, ZNF532, ZNF586, ZNF589
